Gene list: Genes Up-Regulated In Astrocytes Of HdhQ111 Vs HdhQ20 PMID32681824
Species: Mus musculus
Database: Enrichr library HDSigDB Mouse 2021
Study: PMID:32681824
Set type: gene signatures collected for Huntington's disease research
Resource: https://www.hdinhd.org/

Genes (126):
- Adcy1 (adenylate cyclase 1)
- Adgrl3 (adhesion G protein-coupled receptor L3)
- Ak5 (adenylate kinase 5)
- Ankrd34c (ankyrin repeat domain 34C)
- Aplp2 (amyloid beta precursor-like protein 2)
- Astn1 (astrotactin 1)
- Atp1a3 (ATPase, Na+/K+ transporting, alpha 3 polypeptide)
- Atp2a2 (ATPase, Ca++ transporting, cardiac muscle, slow twitch 2)
- B3galnt1 (UDP-GalNAc:betaGlcNAc beta 1,3-galactosaminyltransferase, polypeptide 1)
- Bend6 (BEN domain containing 6)
- Birc6 (baculoviral IAP repeat-containing 6)
- Bpnt2 (3'(2'), 5'-bisphosphate nucleotidase 2)
- Canx (calnexin)
- Cd34 (CD34 antigen)
- Cdh6 (cadherin 6)
- Cdk5r1 (cyclin dependent kinase 5, regulatory subunit 1)
- Cds2 (CDP-diacylglycerol synthase 2)
- Celsr2 (cadherin, EGF LAG seven-pass G-type receptor 2)
- Chl1 (cell adhesion molecule L1-like)
- Clptm1l (CLPTM1-like)
- Cntn1 (contactin 1)
- Coro1a (coronin, actin binding protein 1A)
- Cpe (carboxypeptidase E)
- Cpeb4 (cytoplasmic polyadenylation element binding protein 4)
- Csrnp2 (cysteine-serine-rich nuclear protein 2)
- Dgkg (diacylglycerol kinase, gamma)
- Dhx9 (DExH-box helicase 9)
- Disp2 (dispatched RND transporter family member 2)
- Dnm1 (dynamin 1)
- Dock10 (dedicator of cytokinesis 10)
- Dpp10 (dipeptidylpeptidase 10)
- Dscam (DS cell adhesion molecule)
- Elavl4 (ELAV like RNA binding protein 4)
- Eml4 (echinoderm microtubule associated protein like 4)
- Faim2 (Fas apoptotic inhibitory molecule 2)
- Fnip1 (folliculin interacting protein 1)
- Gabbr2 (gamma-aminobutyric acid type B receptor subunit 2)
- Gabra1 (gamma-aminobutyric acid type A receptor subunit alpha 1)
- Gabra3 (gamma-aminobutyric acid type A receptor subunit alpha 3)
- Ganab (alpha glucosidase 2 alpha neutral subunit)
- Gas2l3 (growth arrest-specific 2 like 3)
- Glg1 (golgi apparatus protein 1)
- Gls (glutaminase)
- Gng3 (guanine nucleotide binding protein (G protein), gamma 3)
- Gpm6a (glycoprotein m6a)
- Gpm6b (glycoprotein m6b)
- Gpr155 (G protein-coupled receptor 155)
- Gria2 (glutamate receptor, ionotropic, AMPA2 (alpha 2))
- Grin2b (glutamate receptor, ionotropic, NMDA2B (epsilon 2))
- Hectd4 (HECT domain E3 ubiquitin protein ligase 4)
- Herc2 (HECT and RLD domain containing E3 ubiquitin protein ligase 2)
- Hspa13 (heat shock protein family A (Hsp70) member 13)
- Htr5a (5-hydroxytryptamine (serotonin) receptor 5A)
- Ina (internexin neuronal intermediate filament protein, alpha)
- Insig1 (insulin induced gene 1)
- Itgav (integrin alpha V)
- Kcna1 (potassium voltage-gated channel, shaker-related subfamily, member 1)
- Kcng1 (potassium voltage-gated channel, subfamily G, member 1)
- Kcnj3 (potassium inwardly-rectifying channel, subfamily J, member 3)
- Kcnj9 (potassium inwardly-rectifying channel, subfamily J, member 9)
- Kidins220 (kinase D-interacting substrate 220)
- Kif1a (kinesin family member 1A)
- Ktn1 (kinectin 1)
- Lamp1 (lysosomal-associated membrane protein 1)
- Lingo1 (leucine rich repeat and Ig domain containing 1)
- Lmbrd1 (LMBR1 domain containing 1)
- Lpl (lipoprotein lipase)
- Lrp1b (low density lipoprotein-related protein 1B)
- Lrp8 (low density lipoprotein receptor-related protein 8, apolipoprotein e receptor)
- Mycbp2 (MYC binding protein 2, E3 ubiquitin protein ligase)
- Napb (N-ethylmaleimide sensitive fusion protein attachment protein beta)
- Ncam1 (neural cell adhesion molecule 1)
- Ncan (neurocan)
- Nectin4 (nectin cell adhesion molecule 4)
- Nexmif (neurite extension and migration factor)
- Nf1 (neurofibromin 1)
- Npy1r (neuropeptide Y receptor Y1)
- Nrcam (neuronal cell adhesion molecule)
- Nrxn1 (neurexin I)
- Ntng1 (netrin G1)
- Olfm3 (olfactomedin 3)
- Pcdh7 (protocadherin 7)
- Pcdhb16 (protocadherin beta 16)
- Pdzd8 (PDZ domain containing 8)
- Pgm2l1 (phosphoglucomutase 2-like 1)
- Pik3cd (phosphatidylinositol-4,5-bisphosphate 3-kinase catalytic subunit delta)
- Prpf8 (pre-mRNA processing factor 8)
- Prr36 (proline rich 36)
- Ptchd4 (patched domain containing 4)
- Ptpn3 (protein tyrosine phosphatase, non-receptor type 3)
- Ptprn2 (protein tyrosine phosphatase receptor type N polypeptide 2)
- Ptprr (protein tyrosine phosphatase receptor type R)
- Ptprs (protein tyrosine phosphatase receptor type S)
- Rab3a (RAB3A, member RAS oncogene family)
- Rasgrf1 (RAS protein-specific guanine nucleotide-releasing factor 1)
- Rev3l (REV3 like, DNA directed polymerase zeta catalytic subunit)
- Rftn1 (raftlin lipid raft linker 1)
- Rims1 (regulating synaptic membrane exocytosis 1)
- Rprm (reprimo, TP53 dependent G2 arrest mediator candidate)
- Runx2 (runt related transcription factor 2)
- Scn1a (sodium channel, voltage-gated, type I, alpha)
- Sema3a (sema domain, immunoglobulin domain (Ig), short basic domain, secreted, (semaphorin) 3A)
- Serinc1 (serine incorporator 1)
- Shank1 (SH3 and multiple ankyrin repeat domains 1)
- Slc4a7 (solute carrier family 4, sodium bicarbonate cotransporter, member 7)
- Slc6a1 (solute carrier family 6 (neurotransmitter transporter, GABA), member 1)
- Snap25 (synaptosomal-associated protein 25)
- Snx13 (sorting nexin 13)
- Sorl1 (sortilin-related receptor, LDLR class A repeats-containing)
- Sprn (shadow of prion protein)
- Stac2 (SH3 and cysteine rich domain 2)
- Stmn2 (stathmin-like 2)
- Stum (mechanosensory transduction mediator)
- Stxbp1 (syntaxin binding protein 1)
- Sulf2 (sulfatase 2)
- Syn1 (synapsin I)
- Syt1 (synaptotagmin I)
- Syt7 (synaptotagmin VII)
- Tmem178b (transmembrane protein 178B)
- Trpm2 (transient receptor potential cation channel, subfamily M, member 2)
- Ttc9b (tetratricopeptide repeat domain 9B)
- Vps13c (vacuolar protein sorting 13C)
- Vsnl1 (visinin-like 1)
- Wdfy3 (WD repeat and FYVE domain containing 3)
- Wdr37 (WD repeat domain 37)
- Wdr44 (WD repeat domain 44)
